# BRD-K84937637_A-275_A549_24.0_h_10.0_um

Organism: Homo sapiens
Source: Harmonizome dataset LINCS L1000 CMAP Signatures of Differentially Expressed Genes for Small Molecules
Set type: small molecule perturbation
Association: gene-small molecule associations by differential expression of gene following small molecule perturbation
Measurement: gene expression by L1000 assay

Increased expression (85):
TSC22D3, NR4A2, STAG3, COL11A1, LMO3, GREM1, GAL, SPINK1, EVI2A, DHCR24, UGT2B17, STC1, MAP1LC3B, ALDOB, DNAJB2, ROBO1, DDIT3, TTC39A, INHBA, RCAN1, BTG3, MOSPD1, IRS2, CRISPLD2, MCTP1,
MUC2, CHI3L1, ATF3, TFF3, EGR1, F11R, IGHM, MXI1, CDC50B, SPINK4, ADO, MICAL2, TRPS1, SERTAD2, IGHD, MMP3, TEX10, SCGB2A2, CEP57, HOXC6, F13A1, ZFP36L2, FOS, ASS1, DPYSL3,
LGALS8, CXADR, THBS2, CGRRF1, RUNX1, MRPS2, CD52, CDC5L, CPA3, MME, CILP, KRAS, SMC1A, ZNF281, SPINT1, ASPN, IRAG2, NEDD4L, 1060P11.3, ISG15, HSD17B6, KRT20, COL10A1, BHLHE41, DAPK3,
SLC2A5, KDM3A, GADD45B, SULF1, HOMER3, SLC26A3, ZNF93, JUN, GEM, RHOB

Decreased expression (119):
- PPP1R3C (protein phosphatase 1 regulatory subunit 3C)
- ALDH1A2 (aldehyde dehydrogenase 1 family member A2)
- NRCAM (neuronal cell adhesion molecule)
- FAM162A (family with sequence similarity 162 member A)
- FGG (fibrinogen gamma chain)
- CRIP2 (cysteine rich protein 2)
- CD24 (CD24 molecule)
- TCAF1 (TRPM8 channel associated factor 1)
- LAMA5 (laminin subunit alpha 5)
- HDDC2 (HD domain containing 2)
- SFRP1 (secreted frizzled related protein 1)
- DLD (dihydrolipoamide dehydrogenase)
- CAPNS1 (calpain small subunit 1)
- RNASET2 (ribonuclease T2)
- PKM (pyruvate kinase M1/2)
- TM4SF1 (transmembrane 4 L six family member 1)
- PLAGL1 (PLAG1 like zinc finger 1)
- PALMD (palmdelphin)
- S100A2 (S100 calcium binding protein A2)
- HBB (hemoglobin subunit beta)
- TFPI (tissue factor pathway inhibitor)
- RIN2 (Ras and Rab interactor 2)
- ARPC1A (actin related protein 2/3 complex subunit 1A)
- LYPLA1 (lysophospholipase 1)
- TUSC3 (tumor suppressor candidate 3)
- CCNA2 (cyclin A2)
- SKIC8 (SKI8 subunit of superkiller complex)
- STX1A (syntaxin 1A)
- LY6D (lymphocyte antigen 6 family member D)
- CTSH (cathepsin H)
- GSTO1 (glutathione S-transferase omega 1)
- STOM (stomatin)
- ALDH1A1 (aldehyde dehydrogenase 1 family member A1)
- LGALS3BP (galectin 3 binding protein)
- SFN (stratifin)
- KRT6B (keratin 6B)
- TSPAN3 (tetraspanin 3)
- VDAC1 (voltage dependent anion channel 1)
- KDM5D (lysine demethylase 5D)
- ITGB5 (integrin subunit beta 5)
- KCTD12 (potassium channel tetramerization domain containing 12)
- URI1 (URI1 prefoldin like chaperone)
- TFPI2 (tissue factor pathway inhibitor 2)
- SLPI (secretory leukocyte peptidase inhibitor)
- CLU (clusterin)
- AMIGO2 (adhesion molecule with Ig like domain 2)
- S100A9 (S100 calcium binding protein A9)
- IGFBP1 (insulin like growth factor binding protein 1)
- GTF2H5 (general transcription factor IIH subunit 5)
- DKK1 (dickkopf Wnt signaling pathway inhibitor 1)
- MATN2 (matrilin 2)
- CDC25B (cell division cycle 25B)
- PGAM1 (phosphoglycerate mutase 1)
- KRT14 (keratin 14)
- CAPZA2 (capping actin protein of muscle Z-line subunit alpha 2)
- PCLAF (PCNA clamp associated factor)
- CTSL (cathepsin L)
- GPX2 (glutathione peroxidase 2)
- FXYD2 (FXYD domain containing ion transport regulator 2)
- KRT6A (keratin 6A)
- GPX3 (glutathione peroxidase 3)
- IGFBP4 (insulin like growth factor binding protein 4)
- CST3 (cystatin C)
- TSEN2 (tRNA splicing endonuclease subunit 2)
- TRIM16 (tripartite motif containing 16)
- TPM1 (tropomyosin 1)
- LYZ (lysozyme)
- GTPBP8 (GTP binding protein 8)
- EIF1AY (eukaryotic translation initiation factor 1A Y-linked)
- PCBD1 (pterin-4 alpha-carbinolamine dehydratase 1)
- SRGN (serglycin)
- CRYAB (crystallin alpha B)
- S100A7 (S100 calcium binding protein A7)
- TNFSF10 (TNF superfamily member 10)
- BUD23 (BUD23 rRNA methyltransferase and ribosome maturation factor)
- GPX1 (glutathione peroxidase 1)
- MTHFD2 (methylenetetrahydrofolate dehydrogenase (NADP+ dependent) 2, methenyltetrahydrofolate cyclohydrolase)
- BEX1 (brain expressed X-linked 1)
- KYNU (kynureninase)
- KRT10 (keratin 10)
- RBP1 (retinol binding protein 1)
- AKR1C2 (aldo-keto reductase family 1 member C2)
- NR2F2 (nuclear receptor subfamily 2 group F member 2)
- AQP3 (aquaporin 3 (Gill blood group))
- DMAC2L (distal membrane arm assembly component 2 like)
- COL4A3 (collagen type IV alpha 3 chain)
- ID1 (inhibitor of DNA binding 1)
- CA12 (carbonic anhydrase 12)
- LAMB1 (laminin subunit beta 1)
- EMP3 (epithelial membrane protein 3 (MAM blood group))
- LIG1 (DNA ligase 1)
- TGM2 (transglutaminase 2)
- TGFBR2 (transforming growth factor beta receptor 2)
- C7 (complement C7)
- DEFB1 (defensin beta 1)
- TNPO1 (transportin 1)
- SPRR1A (small proline rich protein 1A)
- AKR1C3 (aldo-keto reductase family 1 member C3)
- GPI (glucose-6-phosphate isomerase)
- NDRG2 (NDRG family member 2)
- UNC119B (unc-119 lipid binding chaperone B)
- POLE2 (DNA polymerase epsilon 2, accessory subunit)
- TLE1 (TLE family member 1, transcriptional corepressor)
- CDC42EP4 (CDC42 effector protein 4)
- SERPINB3 (serpin family B member 3)
- MET (MET proto-oncogene, receptor tyrosine kinase)
- RXYLT1 (ribitol xylosyltransferase 1)
- FABP5 (fatty acid binding protein 5)
- PXMP2 (peroxisomal membrane protein 2)
- TUBB (tubulin beta class I)
- PRSS23 (serine protease 23)
- BCHE (butyrylcholinesterase)
- RNF167 (ring finger protein 167)
- KRT13 (keratin 13)
- THBD (thrombomodulin)
- ALDH3A1 (aldehyde dehydrogenase 3 family member A1)
- ARPC1B (actin related protein 2/3 complex subunit 1B)
- TGFBI (transforming growth factor beta induced)
- MYCBP (MYC binding protein)
